Set: CD59
Species: Homo sapiens
Database: Harmonizome dataset CM4AI KOLF21J CRISPRi Gene Perturbation Atlas
Description: CD59 molecule, complement regulatory protein. This gene encodes a cell surface glycoprotein that regulates complement-mediated cell lysis, and it is involved in lymphocyte signal transduction. This protein is a potent inhibitor of the complement membrane attack complex, whereby it binds complement C8 and/or C9 during the assembly of this complex, thereby inhibiting the incorporation of multiple copies of C9 into the complex, which is necessary for osmolytic pore formation. This protein also plays a role in signal transduction pathways in the activation of T cells. Mutations in this gene cause CD59 deficiency, a disease resulting in hemolytic anemia and thrombosis, and which causes cerebral infarction. Multiple alternatively spliced transcript variants, which encode the same protein, have been identified for this gene. [provided by RefSeq, Jul 2008] (NCBI Entrez Gene Database, 966)
Set type: gene perturbation
Association: gene-gene perturbation associations by differential expression of gene A following perturbation of gene B
Measurement: gene expression by RNA-seq

Increased expression (212):
PTPRQ, GP1BA, HTR6, SLC11A1, PDE6A, NPIPB7, NBPF8, CPSF4L, C7orf57, ABCA10, ARR3, ALOX15B, REC114, HES7, GFAP, NIM1K, TRPV3, TSPAN19, ETV7, MOG, SMIM36, EFCC1, TYW1, SLC9C2, HLX,
GCKR, LYVE1, TMPRSS11F, WDR38, GDA, INIP, DTHD1, AKR7L, NSMCE1, SLC22A11, NTRK1, GPR26, ADH1A, PAX8, UCP1, FFAR4, GJB4, XCL1, TIRAP, SCGB3A1, TMEM176B, NANOS2, DUXB, SLC26A1, UCN,
ARID3C, LRRD1, ASB10, LY86, LRRC72, MAGEB3, SMIM31, VGLL2, RSU1, MLN, TAF9B, TBC1D3L, SLC2A2, LOC124901449, LMNTD1, CLDN16, AVPR1A, GNGT2, SERTM2, LHFPL7, H2AC1, TEX46, ODAPH, CCN6, CPHXL2,
H2BC1, TMPRSS6, ADRB1, OR2L2, C1QTNF9, APOBEC4, RNF113B, TEX53, ULBP1, CD79A, MAL, PRR18, EXOC3L1, PCK1, XKR3, GPR37L1, GCSAM, DYNLRB2, CLEC6A, MSGN1, SOAT2, OR10AG1, ERVFRD-1, VNN1, TNR,
SYNE3, KLHL1, FAM163A, KLHL41, TBC1D10C, TDRD10, PKDREJ, POF1B, TCEA3, DNAJB13, DNAJC22, HSF4, TBPL2, PHOSPHO1, DYTN, NGB, VAX2, AMH, CPA3, CPA2, PTPN20, TF, ZC3H12D, GSTA4, TMPPE,
GCGR, CCNI2, OTP, SERPINI2, ZC3H11D, SIRPG, PSKH2, POU2AF1, TM2D3, MUC15, IL40, ANKRD20A1, KLK15, TEX12, CHST5, SLC7A4, BTBD16, TMEM156, F2, BOLA2, CCNO, NPIPA3, SPINK14, CPLX1, GUCA2A,
ALLC, MYL4, PASD1, MNX1, DHRS9, CRX, C5orf46, ACTR3C, GRAPL, RNF222, CELA1, TRPM5, GALNT15, ITGAM, FOXP2, TNS1-AS1, ZBTB16, RIC8A, BRD7, NLRP12, CFAP96, GFPT1, LYG2, TTC17, ADAMTS3,
NCOR1, DMGDH, CCPG1, GGA1, SOBP, FAM161B, ELAVL3, GIPR, PRMT2, FLYWCH1, CCDC171, RDH14, PKLR, MXD3, ZRANB2, PRRX1, SENP2, SPDYE18, CHTF18, KIZ, TSEN2, COL5A2, DNAJC4, MGMT, KIAA1671,
WASHC1, DYNC2LI1, NXT2, ABT1, PIP5K1B, CYB5A, KLHL12, RCL1, MLH3, B3GALT5, CCT5, RND2

Decreased expression (124):
SH3RF3, RELL1, CPSF1, MYO3B, RAI2, CSMD3, MST1, CLEC4A, OR2B6, DOK3, WIZ, FIGNL1, TRAF1, IL18, ARHGEF37, BTN1A1, REEP1, NUTM2G, PLGLB1, ZNF492, PARP3, TMEM45B, TMPRSS13, LRRIQ4, LRRC10B,
ARSI, SERF1A, KCNMB1, PRDM6, IRX4, EPHX4, SHISA3, ANXA1, SLX1A, ISM2, ACTL8, LRRC73, VSIG10, SMIM17, CNTN3, AGAP2, DMRT1, FLRT3, ARHGAP40, CNR2, TTC22, TTC29, SLC2A7, ADPRH, PPP1R14C,
FAM209A, LRRC32, TTBK1, NPIPB9, RGS11, OR56A3, LCT, OVOL3, PLEKHD1, LAIR1, POLB, PXDNL, JUP, PLEKHA3, OLFM3, SOAT1, LENG9, NR1D1, HERC6, ASPG, PSMC2, NEK9, CKMT1B, TBCA, KCND1,
PRAM1, TMEM154, ZKSCAN3, TNFAIP3, H4C11, CFAP161, WNK1, TMEM190, CRELD1, LGALS3, ZNF646, CFAP91, INHBE, BOLA3, GORAB, EIF4H, CD1D, BMP8A, GDPD5, MRPS12, ZBTB38, SLCO1B1, PPP2R5B, SLC35B1, MAP7,
KIAA1191, CDK10, CD300A, ATL3, NEURL1B, ZNHIT1, IL17RA, RGL3, HNRNPL, MED18, ADCY2, ZNF277, MAGED1, NKTR, SHLD2, TAC1, ABHD4, EMX1, TMEM179B, PSMC4, CBR1, MEF2B, SGSM3, XRN2
